Gene list: ethosuximide-2116
Species: Homo sapiens
Database: Harmonizome dataset CMAP Signatures of Differentially Expressed Genes for Small Molecules
Set type: small molecule perturbation
Association: gene-small molecule associations by differential expression of gene following small molecule perturbation
Measurement: gene expression by microarray

Increased expression (100):
- ABHD8 (abhydrolase domain containing 8)
- ADAMTS5 (ADAM metallopeptidase with thrombospondin type 1 motif 5)
- ALDOB (aldolase, fructose-bisphosphate B)
- ANXA10 (annexin A10)
- ARHGAP33 (Rho GTPase activating protein 33)
- ARSB (arylsulfatase B)
- AURKA (aurora kinase A)
- BAZ1B (bromodomain adjacent to zinc finger domain 1B)
- BTBD7 (BTB domain containing 7)
- C1QL1 (complement C1q like 1)
- CACNA1I (calcium voltage-gated channel subunit alpha1 I)
- CACNG1 (calcium voltage-gated channel auxiliary subunit gamma 1)
- CACYBP (calcyclin binding protein)
- CALD1 (caldesmon 1)
- CFAP45 (cilia and flagella associated protein 45)
- CFAP69 (cilia and flagella associated protein 69)
- CLN6 (CLN6 transmembrane ER protein)
- COL9A2 (collagen type IX alpha 2 chain)
- CREB5 (cAMP responsive element binding protein 5)
- CREBZF (CREB/ATF bZIP transcription factor)
- DAG1 (dystroglycan 1)
- DBNDD1 (dysbindin domain containing 1)
- DHODH (dihydroorotate dehydrogenase (quinone))
- DNAAF1 (dynein axonemal assembly factor 1)
- DNAJB12 (DnaJ heat shock protein family (Hsp40) member B12)
- DNAJC28 (DnaJ heat shock protein family (Hsp40) member C28)
- DNAL4 (dynein axonemal light chain 4)
- DPF3 (double PHD fingers 3)
- EGFL7 (EGF like domain multiple 7)
- EMSY (EMSY transcriptional repressor, BRCA2 interacting)
- ENTPD1 (ectonucleoside triphosphate diphosphohydrolase 1)
- ERO1B (endoplasmic reticulum oxidoreductase 1 beta)
- ETV1 (ETS variant transcription factor 1)
- EXOC7 (exocyst complex component 7)
- EZH1 (enhancer of zeste 1 polycomb repressive complex 2 subunit)
- FAM174B (family with sequence similarity 174 member B)
- FARP2 (FERM, ARH/RhoGEF and pleckstrin domain protein 2)
- FNDC4 (fibronectin type III domain containing 4)
- GALNT3 (polypeptide N-acetylgalactosaminyltransferase 3)
- GBF1 (golgi brefeldin A resistant guanine nucleotide exchange factor 1)
- GBP2 (guanylate binding protein 2)
- GLB1L (galactosidase beta 1 like)
- GNG4 (G protein subunit gamma 4)
- H3C8 (H3 clustered histone 8)
- HOOK1 (hook microtubule tethering protein 1)
- HR (HR lysine demethylase and nuclear receptor corepressor)
- IGHMBP2 (immunoglobulin mu DNA binding protein 2)
- IGL (immunoglobulin lambda locus)
- KCNN1 (potassium calcium-activated channel subfamily N member 1)
- KDM4B (lysine demethylase 4B)
- KDM6B (lysine demethylase 6B)
- LDB1 (LIM domain binding 1)
- LLPH (LLP homolog, long-term synaptic facilitation factor)
- LRP1 (LDL receptor related protein 1)
- LRRC37A3 (leucine rich repeat containing 37 member A3)
- LYPD3 (LY6/PLAUR domain containing 3)
- MAFF (MAF bZIP transcription factor F)
- MAP3K12 (mitogen-activated protein kinase kinase kinase 12)
- MAPK8IP3 (mitogen-activated protein kinase 8 interacting protein 3)
- MCF2L (MCF.2 cell line derived transforming sequence like)
- MEF2D (myocyte enhancer factor 2D)
- MICAL2 (microtubule associated monooxygenase, calponin and LIM domain containing 2)
- MTNAP1 (mitochondrial nucleoid associated protein 1)
- MTSS2 (MTSS I-BAR domain containing 2)
- MVD (mevalonate diphosphate decarboxylase)
- NOP16 (NOP16 nucleolar protein)
- NPR1 (natriuretic peptide receptor 1)
- NR2F2 (nuclear receptor subfamily 2 group F member 2)
- NTF3 (neurotrophin 3)
- NUDT6 (nudix hydrolase 6)
- PDGFA (platelet derived growth factor subunit A)
- PDK3 (pyruvate dehydrogenase kinase 3)
- PHLDB1 (pleckstrin homology like domain family B member 1)
- PROZ (protein Z, vitamin K dependent plasma glycoprotein)
- PRR14L (proline rich 14 like)
- PRR4 (proline rich 4)
- RAB36 (RAB36, member RAS oncogene family)
- REST (RE1 silencing transcription factor)
- RIN3 (Ras and Rab interactor 3)
- RNF122 (ring finger protein 122)
- RPL23AP32 (ribosomal protein L23a pseudogene 32)
- RWDD2A (RWD domain containing 2A)
- SC5D (sterol-C5-desaturase)
- SIRT6 (sirtuin 6)
- SLC7A7 (solute carrier family 7 member 7)
- SLC9A2 (solute carrier family 9 member A2)
- SRD5A3 (steroid 5 alpha-reductase 3)
- SSX1 (SSX family member 1)
- SUGP1 (SURP and G-patch domain containing 1)
- TEX14 (testis expressed 14, intercellular bridge forming factor)
- TLE2 (TLE family member 2, transcriptional corepressor)
- TRIM29 (tripartite motif containing 29)
- TTC9 (tetratricopeptide repeat domain 9)
- UCP1 (uncoupling protein 1)
- VAV3 (vav guanine nucleotide exchange factor 3)
- YTHDC1 (YTH N6-methyladenosine RNA binding protein C1)
- ZFP30 (ZFP30 zinc finger protein)
- ZNF423 (zinc finger protein 423)
- ZNF442 (zinc finger protein 442)
- ZNF444 (zinc finger protein 444)

Decreased expression (98):
AEN ALDH2 ALDH3A1 ARHGEF16 ARRB2 ASTE1 B4GALT2 BBOF1 BCAS4 BCKDHA BRAF C1orf159 CCDC85C CD70 CDKN2AIP CEP112 CEP131 COBL CORO1A DBR1 DENND2B DFFB DHX57 EFNA3 ELP4
ENTR1 ERAP2 ERF EVPL EXOSC5 FGGY FIP1L1 FIRRM FKBP10 FSD1 GJC1 GNA13 GNG11 GPR39 HP1BP3 HYI IL17RA INF2 IREB2 KCNN4 KCTD20 LRRC61 MCMBP MON1B MRPL17
MSL2 NDRG4 NDUFA7 NDUFAF7 NECAP2 NID2 NPFFR1 NPM3 OSMR PDSS2 PEX13 PIK3CA POLD4 PPWD1 PRR15L PRRC1 PSAT1 QTRT1 RANBP17 RIC8B RNF146 RRN3 SAMD9 SLC20A2 SLC22A4
SLC25A40 SLC39A7 SLC41A3 SMG9 SNX10 STAG3L4 SYNE2 TAF13 THOC1 TLN1 TRIM52 TRPC4AP UBN1 UBQLN4 UGGT2 WNT7A ZBTB3 ZDHHC14 ZNF134 ZNF254 ZNF34 ZNF767P ZSCAN5A
